Organism: Homo sapiens
Source: Harmonizome dataset LINCS L1000 CMAP Signatures of Differentially Expressed Genes for Small Molecules
Set type: small molecule perturbation
Association: gene-small molecule associations by differential expression of gene following small molecule perturbation
Measurement: gene expression by L1000 assay

Increased expression (43):
NAV2, LCK, MTUS1, NRCAM, SCUBE2, HNMT, ANXA4, LY75, RARRES1, CTDSP2, BTG1, FGFR1, LXN, ST6GAL1, FOXO4, NANOG, RARRES2, CAV1, RBPMS, CXCL3, 1060P11.3, DEPP1, MT1H, PIK3IP1, CCN2,
MT1F, CCL20, UGCG, HLA-C, ENPP1, F11R, CCNG2, HSD17B11, CAV2, EFNA1, SH3BGRL, TRBC1, MT1G, TCF7, SAT1, MT1X, MT1HL1, ERBB3

Decreased expression (18):
- BID (BH3 interacting domain death agonist)
- CCNE2 (cyclin E2)
- CDC25A (cell division cycle 25A)
- CLIC3 (CLIC family member 3)
- FCER1A (Fc epsilon receptor Ia)
- IFIT1 (interferon induced protein with tetratricopeptide repeats 1)
- IL1RN (interleukin 1 receptor antagonist)
- ITGAE (integrin subunit alpha E)
- KRT6A (keratin 6A)
- MAGEA6 (MAGE family member A6)
- MX1 (MX dynamin like GTPase 1)
- NR3C1 (nuclear receptor subfamily 3 group C member 1)
- ODC1 (ornithine decarboxylase 1)
- PPIF (peptidylprolyl isomerase F)
- TLR4 (toll like receptor 4)
- TMEM47 (transmembrane protein 47)
- TUBG1 (tubulin gamma 1)
- ZEB1 (zinc finger E-box binding homeobox 1)

Set: BRD-K04887706_AKT-inhibitor-1-2_MCF7_24_h_3.33_um
